# Busulfan

Organism: Homo sapiens
Source: Enrichr library LINCS L1000 Chem Pert Consensus Sigs
Set type: genes differentially expressed after treatment with a drug or compound
Resource: https://maayanlab.cloud/sigcom-lincs/#/Download

Up-regulated or higher (246):
ABCA3 ADGRL2 ADORA2B ADRB2 AHSP AK4 ANKRD49 ANPEP AP3S1 ARHGDIB ARNT2 ASPM ASS1 ATP5F1C ATP6V0A4 BCHE BCL2A1 BIRC3 C7 CA2 CALD1 CALM3 CAMK2N1 CARMIL1 CAV1
CCL20 CCNA2 CCNB1 CCNB2 CCNF CD1D CD1E CD52 CD53 CD58 CD69 CD9 CDC20 CDC42 CDC7 CDCA3 CDH16 CDK1 CDKN3 CEACAM1 CENPE CENPF CENPU CIAO3 CKAP2
CKS1B CKS2 CNIH4 CNN3 COMMD8 CPOX CR2 CRABP2 CRYBG1 CSTA CXCL2 CXCL3 CYB5A CYCS CYTL1 DBI DEFA4 DENND1B DLD DLGAP5 E2F2 EGLN3 EMP2 EVI2A EXT1
FABP5 FASTKD3 FGB FGFBP1 FJX1 FST FXYD2 GAL GHR GINS1 GINS2 GNA15 GOLT1B GRB14 GTF2A2 GUK1 HBB HBD HERC5 HILPDA HMGB2 HMGB3 HMMR HOPX HPRT1
IFI44 IFNGR1 IGFBP1 IGFBP3 IL32 IPO13 ITGA4 JPT1 KPNA2 LAPTM5 LGALS3 LGALS3BP LMNB1 LPAR6 LSM5 LUM LY6E MAD2L1 MCM6 MCUB METTL18 MEX3D MIF MMP13 MMP9
MREG MRPL13 MRPL35 MRPS16 MSR1 MT1E MT1F MT1G MT1H MT1HL1 MT1X MT2A MYCN NAT1 NCAPD3 NEDD8 NETO2 NFKBIE NMU NNMT NR1H2 NSG1 NUSAP1 NVL OIP5
OPN3 ORC4 OSBPL8 PAGE4 PANK3 PAPSS2 PBK PCK1 PCLAF PCNA PCOLCE2 PDCD10 PDZK1IP1 PEA15 PEG10 PELO PGAM1 PGK1 PHACTR1 PHLDA1 PI3 PKP2 PLAC8 PLIN2 POLE2
POLG2 PRDX4 PRKAR2B PSMA2 PSMA6 PSME1 PSME2 PTGER3 PTPN13 PTTG1 PTX3 RAB38 RACGAP1 RAD23B RAN RARRES2 RGCC RHCG RIN2 RLN1 RLN2 RRM2 S100A7 S100A8 S100A9
SAMSN1 SCGB1D2 SERPINB2 SERPINB4 SHC1 SINHCAF SLC16A1 SLC25A46 SLC39A8 SLC3A1 SLC6A8 SMAD1 SNRPG SPP1 SPTSSA ST3GAL6 TCF21 TEX30 TFAP2C TFB2M TFRC THBS1 TIGAR TIMM8A TIMM9
TIMP3 TMEM14B TMEM158 TMEM45A TMSB15A TMX1 TNF TNFAIP8 TOP2A TPM4 TSPAN12 TSPAN7 TXNDC9 TYMS UBE2C UGT2A3 USP7 WASHC4 WT1 ZNF395 ZWINT

Down-regulated or lower (246):
CHST2 CHAC1 TESC ANXA10 QPCT FOSB ECE1 RNF167 IKZF1 KRT17 MCTP1 BAG1 TNFSF13 HSPH1 TFF2 BRD2 POR PER3 FHL2 TNFAIP2 TSPAN13 PAK1 LRBA PTPRN2 MUC5AC
SNAP25 AKR1C1 CLU EIF3A AKR1C3 CBX7 ELF3 LAMP5 SEL1L3 SPINK1 CIRBP SERPINI1 KDM5D SCRIB VOPP1 SIRT3 PDE4DIP PGGHG VAMP1 TECPR2 TNFSF10 ATF3 TCN1 GSTP1 MMP1
FCGRT GBP1 RASA4 PGD LY75 COTL1 PCDH9 CRISPLD2 NFATC1 DRC9 NID2 BATF TSC22D3 STX1A PHIP ARHGEF12 GPRC5B ATP13A1 KLF6 LRRC17 QDPR PUF60 TRIP6 GNAS FUCA1
SIK3 ZNF586 SLAMF7 FKBP1B ID1 ENGASE SIPA1L1 LRP4 PFKL STC2 SLC7A11 ZNF721 NEBL DNAJC12 MSL1 SLC43A1 TSPO CXCL9 CES1 BIN1 GRIA2 AGR2 PRF1 SPINT2 ADAM28
BAZ2B TAC1 WEE1 PLEKHB1 CCL18 USP47 FMO2 ARHGEF40 SMARCA2 PLPP2 ABHD3 ZBTB38 SMARCA1 GBP2 CD40 ALDH3B1 MNAT1 COL14A1 RSRC2 GMDS ZSCAN18 FZD2 NTRK2 CRISP3 PHYH
STC1 GLG1 MAPK13 BLNK GCLC NOTCH1 PSCA GCNT1 ADD3 NRN1 RAB40B CLDN15 NOTCH2NLA SORD GALC MTCL1 CDK5RAP3 DST UPK1B CFH SLC17A7 WLS P2RY13 KLF5 TCF7
PTCH1 BTBD3 FRAT2 BBOF1 ZNF91 CYP4F3 MXRA5 ADGRE5 HLA-DOB SKAP2 NSF MSX1 RERE ALDH1A1 SOX9 RPS4Y1 ADCY3 GZMB FEZ2 PLPP1 PINK1 AKR1C2 TPPP3 KRT7 CYBA
PLBD1 DYNC1I1 MET SAT1 GPM6B KCNJ15 CASP2 SIK1 GNG11 TAP1 MICAL2 EFNB2 PPP1R15A CACNA1A APOL1 FGFR3 RGL2 ANKRD10 ENTPD3 BRCA1 PER2 ALDH2 TCIM KIF13B EFHC1
LTF SEMA3B NR1D2 TNFAIP6 TM9SF3 TLR4 TCF4 APOD TSPAN8 GPX2 S100P VPS13B PPFIBP2 MOK COL5A2 SETD5 TMT1A EIF4G3 USP11 ATP9A IDO1 PTGS2 SOBP UPF3B VWF
KLHL3 NEK9 PRKCZ CTSE KLF2 ADI1 DGLUCY SPATS2L MTA1 IL6R TFF1 RABGAP1L RHOF SPON1 DAXX UPF3A NCOA1 MECOM MLPH MAP7 AKR1B1
